Organism: Homo sapiens
Source: Harmonizome dataset LINCS L1000 CMAP CRISPR Knockout Consensus Signatures
Set type: gene perturbation
Association: gene-gene associations by differential expression of gene A following perturbation of gene B
Measurement: gene expression by L1000 assay

Increased expression (249):
JCHAIN, ARNT2, METRN, NMU, IPO13, GJA1, COL6A2, SST, SPINK1, ZNF395, ADIRF, BAD, CPE, REG1A, TPSAB1, CRIP2, NXN, TM4SF4, COL15A1, CXCL9, CD320, MRPL12, ID1, ASPN, CFD,
GNA11, TNS3, SRGN, SDC1, PLXNC1, VCAM1, FBLN1, TIMM17B, MDFIC, TFRC, ANPEP, MECOM, PLA2G4A, LOXL1, FGFR2, LYZ, CD40, SLC6A8, SLC29A1, SERPINF1, MMD, LAMA5, CCNB2, PDE2A, S100A8,
AMIGO2, CLGN, KRT17, COMP, ISYNA1, PLXNB2, LTBP2, HCRT, TGFBI, GRB7, BID, ANXA4, PLK1, EGLN3, THY1, PPP1R3C, RNPS1, TXLNA, ELK3, SLC25A1, AURKB, LOXL2, TMEM165, ECT2, TMEM45A,
TGFB3, PRKCI, ANGPTL2, PRKAR2B, TENT4A, ORC1, VEGFB, REG1B, DNAJA3, GCHFR, EHBP1L1, PDE10A, INHBB, IDH2, PFKL, PCDH17, SKIC2, SEMA3C, AKT1, THOC6, PDGFRB, TMPRSS4, EVI2A, CDCA4, AKR1C3,
SPON2, RAMP1, ACTL6A, GNG11, S100A2, PPP1R1A, VTCN1, PSCA, DEFA5, INTS1, CAV1, TIMM22, SEPTIN10, PDGFRL, BCAT2, CD209, MXRA5, LRRC15, KIAA0930, ALOX5, TMEM14B, CHGA, SUB1, COL3A1, GAA,
SLC30A1, TXNDC9, AKR1C1, AKR7A3, ATP5F1D, GREM1, FRZB, ALDOA, AKR7A2, GAS6, AKR1B10, CFH, GAS1, XCL1, CIRBP, MYRF, SEMA3F, CST6, KIF18B, H1-10, RUVBL1, PLVAP, HBB, TWIST1, TTLL12,
DEGS1, RGS5, SLC38A1, TWF1, TMX1, ESPL1, COL10A1, PBK, COL6A1, LIMCH1, COL8A2, MCUB, CBX6, CLIC2, MLST8, MTG1, G3BP1, CCND1, CPT1A, ARPC4, DPYD, WTAP, HLTF, MMP1, ASPH,
COL5A2, SRM, TCF3, RNASE1, SNAI2, GSTM3, MMP13, ACSL4, TBC1D9, BSG, SELENOP, DEFA6, ZEB1, PIEZO1, ADISSP, TMEM70, TMEM134, ABHD3, CEBPA, NFATC4, IDO1, VARS1, HS2ST1, TSPAN12, POLR2E,
NBL1, FSCN1, CEL, UBA2, STC1, PPL, PDCD10, FGFR3, GPX1, GTSE1, WDR13, FAM13A, SULT1C2, TSPAN4, NLGN4X, DGAT1, TGFB1, SLCO3A1, ITGAE, RAI2, MMP11, CTSK, CDK16, NPTX2, RACGAP1,
KRT8, DUSP7, PLEK, TUBG1, MAZ, SPRY1, RBM47, MN1, PLAU, FASN, AGRN, DFFA, ANTKMT, SLC39A14, PMP22, TKFC, CILP, DPP4, EFHD2, P3H2, OGFOD3, NVL, TYMP, CBX3

Decreased expression (250):
NFATC3, LTF, CRYAB, AKAP12, SELL, IRS2, ASCL1, IFI44L, FMO2, PROM1, SLC27A2, RHOB, TACSTD2, RHOBTB3, KLF6, TRIM22, EGR2, PHLDA1, EGR1, PITX3, EPCAM, SLC2A3, KLF9, NRIP3, IFI27,
MYBPC1, TSPYL5, ZMAT3, TENT5A, CAPN3, ID4, BBOX1, AZGP1, CD81, PTGER4, HSPA1A, ERAP2, TCTA, CXCL8, AMACR, NEBL, AUTS2, IFIT1, KLF4, GABRP, ISG15, SLC4A4, JMJD6, HTATIP2, CCNA2,
IL6ST, FABP7, OXTR, ABLIM1, TGFBR2, HERC6, GNA13, SFRP1, TNNC1, SPRY2, LAMP3, SH3YL1, PLP1, MX1, IFI6, PMP2, FAR2, HSPA5, TLR4, FHL1, CLDN8, ABCA8, FN1, CHP1, RAD23B,
TTN, CD59, TLE4, FCN1, S100A11, ALCAM, WEE1, ANXA3, PLCB4, CYP1A1, ACTA1, NFAT5, FOSL1, PCYOX1, FLRT3, LRRN3, STK38, IER3, PNMA2, CAVIN2, HBEGF, MAP1LC3B, RNFT1, FABP5, GSTA4,
ARL6IP5, HACD1, NTRK2, SLC26A2, DNAJC10, FBLN5, MYH10, SHFL, NRCAM, CHD7, MCL1, TCN1, RPS4Y1, CEACAM6, ADAM10, CHI3L2, AK4, SRPX, SERPINB2, SPINK2, RIGI, S100P, LGALS3BP, MMP8, KLHL41,
ZC3HAV1, FBXO11, PTHLH, PRKCQ, PDIA3, PRNP, MPHOSPH8, PIK3R1, PADI2, ABHD17B, COBL, KRT15, ENC1, LIG4, CYP1A2, TARBP1, DLST, IPO7, GPM6B, IL2RG, DMD, PELI2, SYNE1, SORL1, TNFAIP3,
ZBTB38, RCAN1, S100A10, ABAT, ELF5, EXPH5, NT5C2, KIF5C, SCD5, FEM1C, NCOA3, BEX1, SAV1, CH25H, LIPG, OAS2, CCN2, NPR3, MYO1C, MSRB2, PRUNE2, SP100, IFIT3, AOX1, DDX3Y,
OAT, BAG3, NPC2, AGT, CDH2, SLC18A1, NFASC, PTPRN2, TARP, SPTBN1, APOD, AFF4, TRIM38, RFTN1, IRF9, PCTP, EXOC5, ZBTB10, ZFAND5, MED1, ABHD2, ESRP1, ADPRM, PPP1R15A, DNAJC7,
SMAD5, TANK, XAF1, FAM107A, EIF1AY, NKX2-1, STAT1, SOX4, NMD3, SOX10, CD3D, CEACAM1, COL4A3, PMAIP1, SLC7A6, SMURF2, CEACAM5, FGF13, TDRD7, CHST11, PSMB8, GALNT12, KCNJ16, ZNF277, VPREB1,
DUSP4, ARHGEF6, TCIM, ECHDC2, ITPRID2, LCP2, NPIPB3, HIPK3, DUSP1, RGS1, USP18, MYB, MACF1, TUBA1A, H2BC5, NOVA1, AGTR1, EIF5, IFI44, COG7, DDIT3, MOAP1, TPBG, SNAPC3, ETV1

Set: GABRB2
gamma-aminobutyric acid (GABA) A receptor, beta 2. The gamma-aminobutyric acid (GABA) A receptor is a multisubunit chloride channel that mediates the fastest inhibitory synaptic transmission in the central nervous system. This gene encodes GABA A receptor, beta 2 subunit. It is mapped to chromosome 5q34 in a cluster comprised of genes encoding alpha 1 and gamma 2 subunits of the GABA A receptor. Alternative splicing of this gene generates 2 transcript variants, differing by a 114 bp insertion. [provided by RefSeq, Jul 2008] (NCBI Entrez Gene Database, 2561)
Link: https://ncbi.nlm.nih.gov/gene/2561
